Organism: Homo sapiens
Source: Enrichr library LINCS L1000 Chem Pert
Set type: genes differentially expressed after treatment with a drug or compound
Resource: https://clue.io/

Up-regulated or higher (55):
- CLN3 (CLN3 lysosomal/endosomal transmembrane protein, battenin)
- CBLL1 (Cbl proto-oncogene like 1)
- APEH (acylaminoacyl-peptide hydrolase)
- APOE (apolipoprotein E)
- NQO2 (N-ribosyldihydronicotinamide:quinone dehydrogenase 2)
- CHD5 (chromodomain helicase DNA binding protein 5)
- CEP104 (centrosomal protein 104)
- KDR (kinase insert domain receptor)
- KLF3-AS1 (KLF3 antisense RNA 1)
- MELK (maternal embryonic leucine zipper kinase)
- CANT1 (calcium activated nucleotidase 1)
- NRF1 (nuclear respiratory factor 1)
- ANKRD12 (ankyrin repeat domain 12)
- AASS (aminoadipate-semialdehyde synthase)
- CEBPD (CCAAT enhancer binding protein delta)
- COMT (catechol-O-methyltransferase)
- MYLK (myosin light chain kinase)
- C11ORF48
- SYNGR3 (synaptogyrin 3)
- CASKIN2 (CASK interacting protein 2)
- SPAG7 (sperm associated antigen 7)
- NOC2L (NOC2 like nucleolar associated transcriptional repressor)
- ERG (ETS transcription factor ERG)
- EP300 (EP300 lysine acetyltransferase)
- RPAP1 (RNA polymerase II associated protein 1)
- CDHR1 (cadherin related family member 1)
- TMEM258 (transmembrane protein 258)
- BMP3 (bone morphogenetic protein 3)
- B9D2 (B9 domain containing 2)
- C5 (complement C5)
- CD55 (CD55 molecule (Cromer blood group))
- ADCY3 (adenylate cyclase 3)
- XK (X-linked Kx blood group antigen, Kell and VPS13A binding protein)
- CENPN (centromere protein N)
- GRID2 (glutamate ionotropic receptor delta type subunit 2)
- HSPH1 (heat shock protein family H (Hsp110) member 1)
- BBS9 (Bardet-Biedl syndrome 9)
- GAP43 (growth associated protein 43)
- ERLIN1 (ER lipid raft associated 1)
- LOXL1 (lysyl oxidase like 1)
- CRISP3 (cysteine rich secretory protein 3)
- RITA1 (RBPJ interacting and tubulin associated 1)
- PTK2B (protein tyrosine kinase 2 beta)
- HCG4B (HLA complex group 4B)
- MNAT1 (MNAT1 component of CDK activating kinase)
- CD81 (CD81 molecule)
- TFDP1 (transcription factor Dp-1)
- CACNA1I (calcium voltage-gated channel subunit alpha1 I)
- IGSF9B (immunoglobulin superfamily member 9B)
- ERGIC3 (ERGIC and golgi 3)
- BNC2 (basonuclin zinc finger protein 2)
- DAG1 (dystroglycan 1)
- SMC1A (structural maintenance of chromosomes 1A)
- ANP32A (acidic nuclear phosphoprotein 32 family member A)
- CCNA2 (cyclin A2)

Down-regulated or lower (38):
- EFCAB14 (EF-hand calcium binding domain 14)
- ATXN1 (ataxin 1)
- HLA-DRA (major histocompatibility complex, class II, DR alpha)
- MTCL1 (microtubule crosslinking factor 1)
- GPR135 (G protein-coupled receptor 135)
- PTK2 (protein tyrosine kinase 2)
- NUP210 (nucleoporin 210)
- HMBS (hydroxymethylbilane synthase)
- ATP8B2 (ATPase phospholipid transporting 8B2)
- HSPA1A (heat shock protein family A (Hsp70) member 1A)
- CMPK1 (cytidine/uridine monophosphate kinase 1)
- IRF5 (interferon regulatory factor 5)
- COBLL1 (cordon-bleu WH2 repeat protein like 1)
- SPTAN1 (spectrin alpha, non-erythrocytic 1)
- CNOT4 (CCR4-NOT transcription complex subunit 4)
- GNA11 (G protein subunit alpha 11)
- ACAT2 (acetyl-CoA acetyltransferase 2)
- FTCD (formimidoyltransferase cyclodeaminase)
- DCTN1 (dynactin subunit 1)
- CABIN1 (calcineurin binding protein 1)
- DOCK9 (dedicator of cytokinesis 9)
- EIF3G (eukaryotic translation initiation factor 3 subunit G)
- RECK (reversion inducing cysteine rich protein with kazal motifs)
- CPNE3 (copine 3)
- DCAF6 (DDB1 and CUL4 associated factor 6)
- GRM2 (glutamate metabotropic receptor 2)
- NRIP3 (nuclear receptor interacting protein 3)
- NUS1P3 (NUS1 pseudogene 3)
- PRKACA (protein kinase cAMP-activated catalytic subunit alpha)
- CSGALNACT2 (chondroitin sulfate N-acetylgalactosaminyltransferase 2)
- PPP6R1 (protein phosphatase 6 regulatory subunit 1)
- ERBB2 (erb-b2 receptor tyrosine kinase 2)
- KRT31 (keratin 31)
- COPB2 (coat protein complex I subunit beta 2)
- YRDC (yrdC N6-threonylcarbamoyltransferase domain containing)
- UBE3C (ubiquitin protein ligase E3C)
- BAX (BCL2 associated X, apoptosis regulator)
- SMNDC1 (survival motor neuron domain containing 1)

Set: CPC009 VCAP 24H-BRD-K42499654-10.0
